# Salicylic acid_HCT15

Organism: Homo sapiens
Source: Harmonizome dataset Tahoe Therapeutics Tahoe 100M Perturbation Atlas
Set type: drug perturbation
Association: gene-drug perturbation associations by differential expression of gene following drug perturbation
Measurement: gene expression by RNA-seq

Salicylic acid perturbation in HCT15 cell line (Tahoe Therapeutics)

Increased expression (100):
HSP90AB1, VEGFA, LDHA, EIF4G2, PDE4D, EZR, PPP1R15A, HNRNPA1, DSCAM, HSPA8, CEMIP2, TPM3, APLP2, DSPP, HIVEP2, GBE1, SMAD3, RPL3, DNAJA1, BNIP3L, BRD2, SDC4, EIF3A, AKAP12, CALM2,
FOS, HSPH1, HSP90AA1, INTS6, SRRM2, PLEC, SFTPA2, MYH9, RUNX1, SETX, ASPH, ZSWIM6, SFPQ, PFKFB3, PIK3R3, SPTAN1, JUN, FOSB, HYOU1, AKAP13, RPL4, ATP1A4, SLC2A3, RPL21, PRKAR1A,
ALCAM, EPB41L2, FN1, ITGB1, YWHAG, HNRNPUL2, POTEF, EXT1, SHB, WAC, KAZN, RAB7A, TNFRSF10D, FAM117B, BHLHE40, EEF1G, LMO7, NXF1, PLOD2, LOC102724023, ENO2, LAMC2, NEDD4L, NR4A1, CCNL1,
GPRC5A, MYL6, ARFGEF1, CCNG2, CLIC4, SLC9A1, TLN1, DDX39B, HSP90B1, VIM, NPM1, TRIO, RAPGEF2, RIPK1, DNAJC5, RERE, KTN1, COPA, EEF2, HOMER1, CALR, SCRN1, CAPRIN2, CTNNB1, CELF1

Decreased expression (100):
- GAPDH (glyceraldehyde-3-phosphate dehydrogenase)
- FAT1 (FAT atypical cadherin 1)
- PTMA (prothymosin alpha)
- RAD51B (RAD51 paralog B)
- DLG1 (discs large MAGUK scaffold protein 1)
- TMSB10 (thymosin beta 10)
- FHIT (fragile histidine triad diadenosine triphosphatase)
- ERRFI1 (ERBB receptor feedback inhibitor 1)
- IMMP2L (inner mitochondrial membrane peptidase subunit 2)
- SERINC5 (serine incorporator 5)
- TPT1 (tumor protein, translationally-controlled 1)
- TBC1D22A (TBC1 domain family member 22A)
- HSPA5 (heat shock protein family A (Hsp70) member 5)
- WWOX (WW domain containing oxidoreductase)
- PARD3 (par-3 family cell polarity regulator)
- NUCKS1 (nuclear casein kinase and cyclin dependent kinase substrate 1)
- TAS2R14 (taste 2 receptor member 14)
- SCD (stearoyl-CoA desaturase)
- NDRG1 (N-myc downstream regulated 1)
- AHNAK (AHNAK nucleoprotein)
- APBB2 (amyloid beta precursor protein binding family B member 2)
- SBF2 (SET binding factor 2)
- SMYD3 (SET and MYND domain containing 3)
- NFAT5 (nuclear factor of activated T cells 5)
- ANKHD1 (ankyrin repeat and KH domain containing 1)
- ANK3 (ankyrin 3)
- LRBA (LPS responsive beige-like anchor protein)
- MGAT5 (alpha-1,6-mannosylglycoprotein 6-beta-N-acetylglucosaminyltransferase)
- MSI2 (musashi RNA binding protein 2)
- RPL35A (ribosomal protein L35a)
- ZNRF3 (zinc and ring finger 3)
- DIAPH3 (diaphanous related formin 3)
- UBE2E2 (ubiquitin conjugating enzyme E2 E2)
- WSB1 (WD repeat and SOCS box containing 1)
- ANKRD17 (ankyrin repeat domain 17)
- TBC1D5 (TBC1 domain family member 5)
- PRELID2 (PRELI domain containing 2)
- CADPS (calcium dependent secretion activator)
- SLC38A2 (solute carrier family 38 member 2)
- PHLDA1 (pleckstrin homology like domain family A member 1)
- S100A10 (S100 calcium binding protein A10)
- SLC25A37 (solute carrier family 25 member 37)
- DIAPH2 (diaphanous related formin 2)
- KPNB1 (karyopherin subunit beta 1)
- NCOR1 (nuclear receptor corepressor 1)
- SCMH1 (Scm polycomb group protein homolog 1)
- IARS1 (isoleucyl-tRNA synthetase 1)
- RBPJ (recombination signal binding protein for immunoglobulin kappa J region)
- ZFHX3 (zinc finger homeobox 3)
- MBD5 (methyl-CpG binding domain protein 5)
- RPLP0 (ribosomal protein lateral stalk subunit P0)
- AGAP1 (ArfGAP with GTPase domain, ankyrin repeat and PH domain 1)
- RPL11 (ribosomal protein L11)
- PNISR (PNN interacting serine and arginine rich protein)
- DENND1A (DENN domain containing 1A)
- ACTG1 (actin gamma 1)
- PAN3 (poly(A) specific ribonuclease subunit PAN3)
- TMTC2 (transmembrane O-mannosyltransferase targeting cadherins 2)
- DDX17 (DEAD-box helicase 17)
- RPS24 (ribosomal protein S24)
- FAF1 (Fas associated factor 1)
- ZRANB3 (zinc finger RANBP2-type containing 3)
- GNB1 (G protein subunit beta 1)
- MTHFD1L (methylenetetrahydrofolate dehydrogenase (NADP+ dependent) 1 like)
- AK1 (adenylate kinase 1)
- RNF43 (ring finger protein 43)
- N4BP2L2 (NEDD4 binding protein 2 like 2)
- EPCAM (epithelial cell adhesion molecule)
- HMGB2 (high mobility group box 2)
- CLTC (clathrin heavy chain)
- HMGA2 (high mobility group AT-hook 2)
- ACBD6 (acyl-CoA binding domain containing 6)
- KMT2A (lysine methyltransferase 2A)
- S100A9 (S100 calcium binding protein A9)
- FRMD5 (FERM domain containing 5)
- RPLP2 (ribosomal protein lateral stalk subunit P2)
- MT2A (metallothionein 2A)
- RPS27A (ribosomal protein S27a)
- EXOC4 (exocyst complex component 4)
- TBC1D4 (TBC1 domain family member 4)
- REV3L (REV3 like, DNA directed polymerase zeta catalytic subunit)
- UPF2 (UPF2 regulator of nonsense mediated mRNA decay)
- PHIP (PHIP subunit of CUL4-Ring ligase complex)
- SUMF1 (sulfatase modifying factor 1)
- MEF2A (myocyte enhancer factor 2A)
- PDE8A (phosphodiesterase 8A)
- SMC4 (structural maintenance of chromosomes 4)
- KRT19 (keratin 19)
- MED13L (mediator complex subunit 13L)
- NOP58 (NOP58 ribonucleoprotein)
- HOXB3 (homeobox B3)
- PTPRK (protein tyrosine phosphatase receptor type K)
- CEP128 (centrosomal protein 128)
- CUX1 (cut like homeobox 1)
- DYNC2I1 (dynein 2 intermediate chain 1)
- TUBB (tubulin beta class I)
- SLC25A36 (solute carrier family 25 member 36)
- NF1 (neurofibromin 1)
- FDPS (farnesyl diphosphate synthase)
- SCAPER (S-phase cyclin A associated protein in the ER)
